Organism: Homo sapiens
Source: Harmonizome dataset LINCS L1000 CMAP Signatures of Differentially Expressed Genes for Small Molecules
Set type: small molecule perturbation
Association: gene-small molecule associations by differential expression of gene following small molecule perturbation
Measurement: gene expression by L1000 assay

Increased expression (64):
ROBO1 SPATS2L SFN SOX9 HP CP AMBP LRRN3 RNF128 AHSG MAF CFB CPS1 NRIP1 CLU SYNE3 PTN GATA3 RBP4 PHLDA1 TSKU 1060P11.3 CA12 NEU1 ARL4C
TBX3 AGT ITIH2 RAD51C S100A4 PRDX2 BMP4 CFI GPX2 LGALS3BP GPX3 BHLHE40 FGL1 IER3 ID1 SPTAN1 MMP12 SPP1 LRRFIP1 APOB NFKBIA LMNA CADM1 IFI30 ACSS3
RHOBTB3 ABAT PTGS1 DPP4 TNFRSF21 CD36 DHRS2 CHN1 TFRC SDC2 VGLL4 CPVL ALB CXADR

Decreased expression (80):
ADRB2 ALCAM ALDH1A3 ANXA1 APOD AXL BNIP3L CCN1 CCN2 CCNE2 CD59 CDC42EP3 CEACAM6 CHIC2 CHRDL1 CITED2 COL4A1 COL4A2 CRIM1 CRISP3 DKK3 EFEMP1 ETS1 FGF13 FLRT2
FXYD3 FXYD5 GADD45B GALC GPRC5B GULP1 HOPX HOXB2 HOXB7 HPRT1 HSPA2 IDO1 IGF2BP2 IGFBP7 IL1B IL7R INHBA LEFTY1 LOX LPAR1 MAFF MGAM MMP1 MT1E MYC
NAV3 NKG7 NT5E OXTR P3H2 PLA1A PLCB4 POLD4 PRKAG2 PROM1 PRSS23 PTCH1 PTX3 RAI14 RARRES1 RFTN1 RGS2 RGS4 S100A12 SCGB1D2 SCGB2A1 SCGB2A2 SGK1 ST6GALNAC2 STMN1
TFPI2 TRIM22 UCHL1 VTCN1 WNT5A

Gene list: BRD-K16189898_CHIR-99021_HME1_24_h_3.33_um
